Organism: Homo sapiens
Source: Harmonizome dataset CMAP Signatures of Differentially Expressed Genes for Small Molecules
Set type: small molecule perturbation
Association: gene-small molecule associations by differential expression of gene following small molecule perturbation
Measurement: gene expression by microarray

Increased expression (99):
- FOXD1 (forkhead box D1)
- CASKIN2 (CASK interacting protein 2)
- NOTCH1 (notch receptor 1)
- ACVR2B (activin A receptor type 2B)
- FADS1 (fatty acid desaturase 1)
- RBM48 (RNA binding motif protein 48)
- CDK16 (cyclin dependent kinase 16)
- ZNF557 (zinc finger protein 557)
- ING1 (inhibitor of growth family member 1)
- ZMYND8 (zinc finger MYND-type containing 8)
- H4C3 (H4 clustered histone 3)
- STAT5B (signal transducer and activator of transcription 5B)
- HABP4 (hyaluronan binding protein 4)
- SGSM2 (small G protein signaling modulator 2)
- TINF2 (TERF1 interacting nuclear factor 2)
- AHDC1 (AT-hook DNA binding motif containing 1)
- NSD3 (nuclear receptor binding SET domain protein 3)
- CCNK (cyclin K)
- CASP6 (caspase 6)
- EIF1 (eukaryotic translation initiation factor 1)
- PPP3R1 (protein phosphatase 3 regulatory subunit B, alpha)
- LOC100287590
- HNRNPUL2 (heterogeneous nuclear ribonucleoprotein U like 2)
- JADE2 (jade family PHD finger 2)
- TELO2 (telomere maintenance 2)
- ELF4 (E74 like ETS transcription factor 4)
- DUSP4 (dual specificity phosphatase 4)
- PLCG1 (phospholipase C gamma 1)
- NFAT5 (nuclear factor of activated T cells 5)
- TSKU (tsukushi, small leucine rich proteoglycan)
- SUGP1 (SURP and G-patch domain containing 1)
- PEX11A (peroxisomal biogenesis factor 11 alpha)
- RUFY2 (RUN and FYVE domain containing 2)
- ADGRL1 (adhesion G protein-coupled receptor L1)
- STK4 (serine/threonine kinase 4)
- SUPT20H (SPT20 homolog, SAGA complex component)
- SUN2 (Sad1 and UNC84 domain containing 2)
- POLR2J4 (RNA polymerase II subunit J4 (pseudogene))
- PHF3 (PHD finger protein 3)
- SEC63 (SEC63 protein translocation regulator)
- STK16 (serine/threonine kinase 16)
- SEL1L3 (SEL1L family member 3)
- SLC20A2 (solute carrier family 20 member 2)
- ZNF14 (zinc finger protein 14)
- SPATA2L (spermatogenesis associated 2 like)
- SLC37A1 (solute carrier family 37 member 1)
- ALPK1 (alpha kinase 1)
- SORL1 (sortilin related receptor 1)
- PRRC2A (proline rich coiled-coil 2A)
- KCNG1 (potassium voltage-gated channel modifier subfamily G member 1)
- THADA (THADA armadillo repeat containing)
- VWA1 (von Willebrand factor A domain containing 1)
- WDR48 (WD repeat domain 48)
- CLUHP3 (CLUH pseudogene 3)
- EFNA3 (ephrin A3)
- NUP98 (nucleoporin 98 and 96 precursor)
- ADD3 (adducin 3)
- NEDD9 (neural precursor cell expressed, developmentally down-regulated 9)
- METTL5 (methyltransferase 5, N6-adenosine)
- CDK1 (cyclin dependent kinase 1)
- VWA8 (von Willebrand factor A domain containing 8)
- FHL1 (four and a half LIM domains 1)
- GADD45A (growth arrest and DNA damage inducible alpha)
- NDRG4 (NDRG family member 4)
- RNF19A (ring finger protein 19A, RBR E3 ubiquitin protein ligase)
- TGFB1 (transforming growth factor beta 1)
- UBQLN4 (ubiquilin 4)
- ZNF302 (zinc finger protein 302)
- TLE3 (TLE family member 3, transcriptional corepressor)
- DNMT3A (DNA methyltransferase 3 alpha)
- RAB8B (RAB8B, member RAS oncogene family)
- LRBA (LPS responsive beige-like anchor protein)
- KAT2A (lysine acetyltransferase 2A)
- SOX4 (SRY-box transcription factor 4)
- NR2C1 (nuclear receptor subfamily 2 group C member 1)
- PIP5K1A (phosphatidylinositol-4-phosphate 5-kinase type 1 alpha)
- ATM (ATM serine/threonine kinase)
- CHST10 (carbohydrate sulfotransferase 10)
- TDRD3 (tudor domain containing 3)
- DCAF11 (DDB1 and CUL4 associated factor 11)
- KDM6A (lysine demethylase 6A)
- SIKE1 (suppressor of IKBKE 1)
- MAP4 (microtubule associated protein 4)
- VPS13D (vacuolar protein sorting 13 homolog D)
- TRAK1 (trafficking kinesin protein 1)
- FZD7 (frizzled class receptor 7)
- GFER (growth factor, augmenter of liver regeneration)
- RND2 (Rho family GTPase 2)
- POFUT2 (protein O-fucosyltransferase 2)
- IFNAR2 (interferon alpha and beta receptor subunit 2)
- FXR2 (FMR1 autosomal homolog 2)
- SF3A3 (splicing factor 3a subunit 3)
- ESRP2 (epithelial splicing regulatory protein 2)
- SLC2A8 (solute carrier family 2 member 8)
- PVR (PVR cell adhesion molecule)
- TBC1D4 (TBC1 domain family member 4)
- ABCC4 (ATP binding cassette subfamily C member 4 (PEL blood group))
- TOMM40 (translocase of outer mitochondrial membrane 40)
- PTTG3P (pituitary tumor-transforming 3, pseudogene)

Decreased expression (99):
APIP, APH1B, NCSTN, SP1, THOC1, GHR, MTHFS, CSGALNACT2, GTF2I, ZNF273, DDIT3, RPS6KB2, MAP9, POR, MTERF1, SAV1, SYNJ2BP, SLC46A3, GATA6, CCNT1, LCP1, NRBF2, ACYP2, CCNJ, SARS2,
SNX16, ECHDC1, SLC67A1, ZNF282, RNF25, PPP1R3C, PNRC1, ROBO1, KATNBL1, ZNF665, SNIP1, TMEM38B, PARG, CLK1, ZFAND3, SPOUT1, GFOD1, RNH1, RPS6KA4, TMEM177, DGKD, MOSPD3, GRAMD4, SLC2A6, PFDN1,
ACSS3, PCNX4, ZNF675, CLASRP, INTS14, BAGE, CHKB, COQ3, ECH1, RWDD3, HYAL2, NPY1R, MPI, ASPHD1, AXIN1, C14orf132, BRD9, MSRA, CNNM4, STXBP3, NPM3, GNA13, DDX31, KLHL26, H2BC10,
FSD1, LRIG1, ICE2, TPTE, REEP4, CDKN2AIP, SLC39A7, TMEM184C, MT1HL1, LRCH3, TRNAU1AP, FBXO46, IFT81, RAMP1, ZNF480, ARHGAP12, DOLPP1, NR1H3, BRIX1, NR1D2, ARHGEF5, IREB2, UBE2W, ZNF408

Gene list: valproic acid-1060
